OPRM1
Homo sapiens, Harmonizome dataset LINCS L1000 CMAP CRISPR Knockout Consensus Signatures

opioid receptor, mu 1. This gene encodes one of at least three opioid receptors in humans; the mu opioid receptor (MOR). The MOR is the principal target of endogenous opioid peptides and opioid analgesic agents such as beta-endorphin and enkephalins. The MOR also has an important role in dependence to other drugs of abuse, such as nicotine, cocaine, and alcohol via its modulation of the dopamine system. The NM_001008503.2:c.118A>G allele has been associated with opioid and alcohol addiction and variations in pain sensitivity but evidence for it having a causal role is conflicting. Multiple transcript variants encoding different isoforms have been found for this gene. Though the canonical MOR belongs to the superfamily of 7-transmembrane-spanning G-protein-coupled receptors some isoforms of this gene have only 6 transmembrane domains. [provided by RefSeq, Oct 2013] (NCBI Entrez Gene Database, 4988)

Link: https://ncbi.nlm.nih.gov/gene/4988
Set type: gene perturbation
Association: gene-gene associations by differential expression of gene A following perturbation of gene B
Measurement: gene expression by L1000 assay

Increased expression (250):
SPRR3, KRT14, ACTA2, IFI27, SIRT3, RGCC, KLK10, AREG, KRT5, CASP2, EMP1, IFITM1, COG7, FOLR1, MUC16, ZFP36L2, TP53I3, SCGB1A1, IFITM2, TM4SF1, ECM1, ZNF652, SPRR1B, DSP, PLIN3,
TRIM29, EMX2, SPRR1A, IFIT1, COQ8A, OAS2, TACSTD2, CLTB, EIF2S3, KRT6A, RAB11FIP1, KRT6B, KRT17, ETHE1, DKK1, IFITM3, DLST, MAP7, PERP, KRT13, GUSBP3, RAB25, PRSS21, ECI2, LRRN3,
IFI6, TNNC1, XIC, CD59, CIAO2B, JPT1, DSG3, F2RL1, MX1, MAL, SH3YL1, IL1RN, STON1, DEFB1, OXTR, MYBPC1, HSBP1, SPRR2B, S100A2, CLIC5, CEMIP, NEDD9, HOPX, PODXL, KLF6,
CRABP2, SPON1, UPK1B, FGFBP1, SERPINB6, S100A14, ISG15, RHOC, TAGLN2, ELF3, LAMC2, SLC2A5, THBS2, POLR2I, PDE4B, NPIPB3, PLLP, TPM2, HSP90B2P, IFIT3, LAGE3, CASP7, SMAGP, SPARC, CETN2,
MRPS16, TGFBR2, CFAP298, IFI44, PLCB1, CYP4B1, LAMP3, TPM4, RHCG, FBLN5, IL10RB, MVP, KLK5, UQCRC2, PRPF4, PRAME, ADGRE1, RBKS, OXA1L, S100A10, MFAP5, RMND1, KLK11, STATH, MYOF,
PDLIM1, KLK7, ESRP1, FOSL2, OAS1, IRF6, SMARCD2, MED6, SERPINB5, AQP3, RPS5, ITGB4, HSPB1, KLK6, SIK1, MRPL17, GYPC, TMOD3, ARHGEF3, ADA, DRC9, CRIP1, CIAO3, SRPX2, MLF1,
FKBP5, ATP8B1, RNF125, KRT18, HEY1, MBOAT7, CD9, SSR3, CDC123, DNTT, AQP4, TMEM204, PIGP, CHMP1B, GNAS, LGALS3, MMP19, BHLHE41, ICAM3, OLR1, CAMK2N1, CNOT4, EFNA1, NQO1, DCTN4,
KDELR3, PCSK1N, SLPI, TNFSF10, MRPS18B, IGFBP2, HEBP2, BAMBI, IFI44L, LMCD1, GRAMD2B, SPINK5, FAM107A, GDI2, ZBED2, NFKB2, KRT23, ADD3, NEBL, H2AC25, GPRC5A, ALDH3B1, MUC5AC, EIF3I, HPGD,
CCN2, CYB561, CRYBG1, CA12, FAR2, USP18, GDE1, MRPL19, PRKCH, HSPA2, SELENOP, VAMP5, HSP90AA1, WWC1, ADH5, GSTO1, ZFP36, TNNT1, ERGIC3, ALCAM, PI3, COX6B1, CLDN7, METRN, RPS25,
PHACTR4, HOXB7, AUTS2, GASK1B, RTP4, LRRC23, IGFBP6, COX4I1, LRRC37A3, IL1A, GADD45B, TUBB2A, ATP6V1F, UBAP2, CPNE1, NME1, FXYD5, ASCC1, SAMD9, CAPNS1, LAPTM4B, LTBP2, NLRP2, TMEM185B, EIF5

Decreased expression (250):
DNAJA3, CXCL9, PRKAR2B, G0S2, BEX1, OLFM4, TRIB2, FADS1, SSBP2, LYN, DCLK1, CA2, PLAAT3, CLGN, SKIC2, CCL19, S100A4, CXCL1, NELL2, PLOD2, SERPINF1, TOX3, FGL2, NPY1R, CCL20,
RAPSN, IDO1, BMP4, DEGS1, NVL, RGS5, S100A8, CALCA, ZBTB18, VAMP1, VCAM1, CXCL2, CYP1B1, POU2AF1, GREM1, OLFM1, CPE, NAV3, CITED2, PLAAT4, FASN, JCHAIN, HAUS3, PRDX2, DHDDS,
STC1, NID2, IGFBP1, CHST2, FRZB, CHAC1, ALOX5, ALDH2, NMU, HMGCS1, GNA11, PARM1, PPP1R1A, RARRES2, DACT1, REG1A, ABCB6, P3H2, SLC38A1, MS4A3, IL6, HHEX, ADAMDEC1, NEFH, CHI3L1,
CDK11A, BCHE, GSPT2, ATP2A3, RND3, GNG11, HSD11B1, CFB, RAP2A, CRISP3, TNC, DGKZ, RPS4Y1, CXCL3, TMEM158, PLK2, DNMT1, CILP, DBF4, MMP9, ISL1, ARMCX1, CD36, CADPS2, KCND3,
EMP3, ADGRG2, TMSB15A, WTAP, PRKACB, H2AZ2, LTF, SERPINE2, CPB1, IGFBP5, SUCO, ARHGAP29, LIPG, HERPUD1, PCP4, COL14A1, SLC3A1, CALCB, LYZ, MATN2, PLAT, HMGN5, TGFBI, EFHD2, CXCL11,
PTGDS, CD40, SFRP1, LIN28A, FAM13A, ABCC4, CAMP, GPRASP1, RET, GSTT1, LGR4, CSF2RB, TBC1D4, TNFRSF25, C7, SHOX2, SC5D, S100A12, S100A9, PLA1A, CD46, AZGP1, GULP1, SIDT2, CNN3,
GZMK, GAL, ARNT2, EIF2AK3, SLC35D1, SPART, PLBD1, TFPI, TSPAN12, PNN, NAV2, CERK, CREB1, PTK2B, TOGARAM1, NUAK1, KANK2, ENPP1, RCHY1, VLDLR, MAF, NLGN4X, BRD4, PDPK1, MAFB,
INSIG1, ZNF12, ZFPM2, APMAP, DKFZP586I1420, CTH, PCDH8, NCF1C, NUDT15, ITGA7, USPL1, TBC1D9, USP22, BCL2L2, PDZK1IP1, SAMD4A, RNASE2, CCNL2, PTGER3, ZIC3, MAOA, SAFB2, ADGRL2, KDM5D, CRISPLD2,
NECTIN3, EPHA4, CAV1, EIF1AY, TMT1A, VEGFA, KCNK3, IRS1, CUX2, AGR2, MGAT2, CROCCP2, PLIN2, CBX6, EIF3B, ADAM22, ATP1B1, MAPK8IP3, SLC7A5, CPVL, LRP8, CRKL, LGR5, NIBAN1, EML3,
CHFR, KAT2B, CXCL14, GPX3, G3BP1, NAMPT, SLITRK5, MCM2, DGKD, PMP22, MARCHF3, MEST, UCP2, FMO3, GZMA, GLCE, OSBPL10, HBB, ACP3, ELOVL5, BARX1, TRMT5, UBR4, DMXL2, PAPOLA
